STAT3 SIRNA HCC70 HUMAN GSE85579 RNASEQ DOWN
Homo sapiens, ChEA3 benchmark signatures

Content: genes that go down after a single transcription factor is knocked out, knocked down or overexpressed (GEO study)

Genes (377):
TET3, LAPTM4A, SORT1, NCAPG2, CRYBG3, WAC, MT-ND5, NHERF1, ADAR, ARHGAP29, CHD8, NOTCH2, IFITM1, TNS3, UBXN7, ANP32E, ANKRD50, AMOT, SMARCC1, DENND11, RC3H2, RTN3, NCOA2, MTOR, SREBF2,
TNPO1, GDI2, RPL41, MARCHF6, NOTCH3, CCDC85C, STEAP4, ZNF532, HNRNPUL1, SMARCA2, HOMER2, SLC6A4, RLIM, RALGPS2, TGOLN2, NCAPD3, PRPF38B, MAP3K1, STT3B, NCOR2, SNRNP200, MTRNR2L6, FTL, PPP1R15B, IDH2,
SERBP1, PRKDC, TNS1, PRKAA1, SDC3, TMEM123, NAA50, SUB1, COPG1, FRMD6, UBQLN1, NCKAP1, CFI, ZMIZ1, MCM7, MRTFB, CENPF, BRWD3, MAGT1, PLXNB2, MT-ND2, MBNL1, EPAS1, ZNF148, ITGB5,
AFF4, ARFGEF2, LPGAT1, PTBP3, NAV1, MED13L, COPB2, RANBP2, NIPBL, CD109, CCDC6, ARHGAP35, RDX, BLTP2, AP1B1, CTNNB1, PUM1, LAMP2, MTRNR2L1, F11R, ERMP1, SND1, PFKFB3, G6PD, ITGA2,
CNOT1, CRYBG1, TFRC, ANTXR1, TTC3, MT-CYB, AGO1, MTRNR2L12, SMG1, GOLM2, TMBIM6, UBE2D3, MSN, HIPK1, PXDN, PAPOLA, IQGAP1, DIAPH1, RHOC, NDST1, AHR, CKAP5, ADGRB2, MYH9, AZIN1,
PROM2, ZMYM4, ATP11B, XRCC6, MATR3, CHD3, INPPL1, EIF6, SETD7, QSER1, APP, XRN1, FAM91A1, IFITM3, SAMD9, MT-CO1, HNRNPU, ANLN, TRIO, CLIC4, B4GALT1, SLC44A2, TMPO, MT-ND1, GPD2,
TLN1, RPS6, KIAA1671, PSME4, HDLBP, WWP1, ITPR3, PHC3, MYBL2, C3, ATP2C1, EGFR, KIF5B, WNK1, H2AZ1, CBX5, PTMA, CD59, LAPTM4B, ATP2A2, IARS1, DNAJC13, ZCCHC14, SKIL, MAPKAPK2,
ATP7A, DICER1, MT-CO3, ASPH, TBL1XR1, RARRES1, SPEN, NUCLEOLIN, EIF5A, CD164, CNN3, AKR1C2, CYP1B1, HLTF, RAD21, SLC16A7, ARHGAP5, NONO, G3BP1, LMAN1, C4A, ACTR2, PRRC2A, VPS13C, OAS3,
AHCYL1, MKLN1, IPO9, CDC50A, NAMPT, HNRNPA2B1, SON, TRAF7, PTGFRN, ATP1B1, ITGAV, CNBP, PLCXD3, UBC, THRAP3, CD46, ATXN1L, MTRNR2L8, SLC25A24, MT-ND4L, SLC4A2, ASPM, NUCKS1, AP2M1, PPP1CB,
FAM199X, NUP205, TAGLN2, HSPA1B, PURB, INTS1, PRKCI, EEF2, NF1, MYO5B, XPO1, CAND1, COPA, CDC42, PTBP1, FADS2, UPF1, CANX, PLA2G2A, PSMD2, CD9, HMGN1, RHOBTB3, EIF4G2, FN1,
EIF4G1, KIT, ARID1B, DST, RPN2, RAB10, TNFAIP2, SYNCRIP, DHX9, PPIA, TPR, UTRN, RPN1, ARL6IP1, TRIP12, DSP, ARFGEF1, PIK3R3, LASP1, EIF4EBP2, NUP155, MPRIP, STAT1, FAM120A, PCSK9,
YWHAG, MYO1B, CLTC, ADAM10, HIPK2, SEPTIN6, ECT2, ITPRIPL2, CHD4, ATP13A3, LARP1, MAN1A2, CIC, H2AZ2, EFCAB14, MET, DDX17, GLUL, B4GALT5, TXNRD1, ECE1, PTP4A1, HECTD1, OSMR, IDI1,
PTPRF, UBR5, ZBTB38, KHNYN, ZMYND11, TAOK1, TMOD3, BCL3, DSG2, ESRP1, TNFSF10, HMGN2, FTH1, SEC23A, EEF1A1, PTPRS, KDELR2, SLC44A1, LAMB3, TUBA1C, STAT3, GNS, DAG1, STAG2, SELENBP1,
UHMK1, ENAH, ATP1A1, TPX2, PLXND1, PHKB, MARCKSL1, SSR1, DHCR24, PRLR, CD276, JAK1, TRIM28, ARL5B, USP22, ITGB1, GANAB, PANK3, ARHGEF12, CALU, AP1G1, YME1L1, EPRS1, DTX3L, SHROOM3,
AKR1C3, GNG12, TOP2A, EIF4G3, MIB1, ATAD2, ADCY8, CD74, ST6GAL1, CP, SBF1, HIF1A, DSC3, MTPN, DMBT1, TSC22D2, CSE1L, TBC1D16, DDX3X, CTSC, HNRNPK, SELENOF, TTLL7, MTRNR2L10, SFPQ,
TRPS1, MT-CO2
